# CRCGN014_HEPG2_3H:I05

Organism: Homo sapiens
Source: Harmonizome dataset Carcinogenome Chemical Perturbation Carcinogenicity Signatures
Set type: small molecule perturbation
Association: gene-small molecule perturbation associations by differential expression of gene following small molecule perturbation
Measurement: gene expression by L1000 assay

1,1-dibutyl-2-oxohydrazine 21.49 um perturbation at 3 h in HEPG2 (Carcinogenome)

Increased expression (27):
INPP4B, ABCC5, STIMATE, EPN2, EPHA3, LCN2, UBQLN2, JADE2, CBR3, CSK, IKBKE, MLLT11, NUDT9, PPARG, ZNF589, DCUN1D4, STK10, ANO1, CHN1, PFAS, VAV3, SLC5A5, NFATC4, NUCB2, SERPINB3,
TIAM1, PGLYRP4

Decreased expression (20):
- SLC7A5 (solute carrier family 7 member 5)
- CASP7 (caspase 7)
- LDHD (lactate dehydrogenase D)
- ITFG1 (integrin alpha FG-GAP repeat containing 1)
- DNAJC15 (DnaJ heat shock protein family (Hsp40) member C15)
- CHMP4B (charged multivesicular body protein 4B)
- CNDP2 (carnosine dipeptidase 2)
- SPAG4 (sperm associated antigen 4)
- IARS2 (isoleucyl-tRNA synthetase 2, mitochondrial)
- GNAS (GNAS complex locus)
- CCNB2 (cyclin B2)
- MAPK13 (mitogen-activated protein kinase 13)
- CDC25B (cell division cycle 25B)
- PLK1 (polo like kinase 1)
- EIF5 (eukaryotic translation initiation factor 5)
- ZNF586 (zinc finger protein 586)
- CCNB1 (cyclin B1)
- EPCAM (epithelial cell adhesion molecule)
- CHPF (chondroitin polymerizing factor)
- HSPA8 (heat shock protein family A (Hsp70) member 8)
